Organism: Homo sapiens
Source: Enrichr library Old CMAP
Set type: genes differentially expressed after treatment with a drug or compound
Resource: http://www.broadinstitute.org/cmap/

Up-regulated or higher (100):
- UGT2B15 (UDP glucuronosyltransferase family 2 member B15)
- SLC27A2 (solute carrier family 27 member 2)
- COL7A1 (collagen type VII alpha 1 chain)
- FAM174B (family with sequence similarity 174 member B)
- SGCB (sarcoglycan beta)
- CD79A (CD79a molecule)
- STAG3L4 (STAG3 cohesin complex component like 4 (pseudogene))
- MYRF (myelin regulatory factor)
- HOXB5 (homeobox B5)
- ARIH2 (ariadne RBR E3 ubiquitin protein ligase 2)
- KAT6A (lysine acetyltransferase 6A)
- CEP250 (centrosomal protein 250)
- ABCB9 (ATP binding cassette subfamily B member 9)
- TK2 (thymidine kinase 2)
- ST3GAL4 (ST3 beta-galactoside alpha-2,3-sialyltransferase 4)
- KCNAB2 (potassium voltage-gated channel subfamily A regulatory beta subunit 2)
- TNFRSF25 (TNF receptor superfamily member 25)
- ZNF79 (zinc finger protein 79)
- BCL11A (BCL11 transcription factor A)
- KCNS1 (potassium voltage-gated channel modifier subfamily S member 1)
- FYB1 (FYN binding protein 1)
- STX6 (syntaxin 6)
- GALK2 (galactokinase 2)
- PKD1 (polycystin 1, transient receptor potential channel interacting)
- MMP13 (matrix metallopeptidase 13)
- CEACAM6 (CEA cell adhesion molecule 6)
- NRXN3 (neurexin 3)
- MATN3 (matrilin 3)
- TSC22D3 (TSC22 domain family member 3)
- STAT2 (signal transducer and activator of transcription 2)
- R3HCC1L (R3H domain and coiled-coil containing 1 like)
- ZFYVE9 (zinc finger FYVE-type containing 9)
- RO60 (Ro60, Y RNA binding protein)
- CNTRL (centriolin)
- ZNF10 (zinc finger protein 10)
- ZNF589 (zinc finger protein 589)
- IL1RAP (interleukin 1 receptor accessory protein)
- DLGAP4 (DLG associated protein 4)
- PTPN18 (protein tyrosine phosphatase non-receptor type 18)
- PDE4DIP (phosphodiesterase 4D interacting protein)
- DUSP8 (dual specificity phosphatase 8)
- SLC25A16 (solute carrier family 25 member 16)
- ZNF711 (ZFX family zinc finger ZNF711)
- ZHX2 (zinc fingers and homeoboxes 2)
- SCN1B (sodium voltage-gated channel beta subunit 1)
- ITGA7 (integrin subunit alpha 7)
- C10orf88 (chromosome 10 open reading frame 88)
- ERMAP (erythroblast membrane associated protein (Scianna blood group))
- TAFAZZIN (tafazzin, phospholipid-lysophospholipid transacylase)
- WDR1 (WD repeat domain 1)
- IKZF1 (IKAROS family zinc finger 1)
- RMND5B (required for meiotic nuclear division 5 homolog B)
- SGSM3 (small G protein signaling modulator 3)
- CTNND2 (catenin delta 2)
- KCNN1 (potassium calcium-activated channel subfamily N member 1)
- ZCCHC14 (zinc finger CCHC-type containing 14)
- RIN1 (Ras and Rab interactor 1)
- S100A13 (S100 calcium binding protein A13)
- GSK3A (glycogen synthase kinase 3 alpha)
- HOMER2 (homer scaffold protein 2)
- AMPD3 (adenosine monophosphate deaminase 3)
- SEL1L (SEL1L adaptor subunit of SYVN1 ubiquitin ligase)
- E2F4 (E2F transcription factor 4)
- B9D1 (B9 domain containing 1)
- MYL6 (myosin light chain 6)
- TRIM23 (tripartite motif containing 23)
- RALGAPA1 (Ral GTPase activating protein catalytic subunit alpha 1)
- IKZF5 (IKAROS family zinc finger 5)
- PLCB1 (phospholipase C beta 1)
- KIAA0319L (KIAA0319 like)
- HDAC7 (histone deacetylase 7)
- ERAP1 (endoplasmic reticulum aminopeptidase 1)
- SMURF1 (SMAD specific E3 ubiquitin protein ligase 1)
- CDKAL1 (CDKAL1 threonylcarbamoyladenosine tRNA methylthiotransferase)
- STC1 (stanniocalcin 1)
- KYNU (kynureninase)
- SLC35D2 (solute carrier family 35 member D2)
- CBX8 (chromobox 8)
- RNF19B (ring finger protein 19B)
- MBD3 (methyl-CpG binding domain protein 3)
- CAV2 (caveolin 2)
- GLS (glutaminase)
- WHRN (whirlin)
- LY6D (lymphocyte antigen 6 family member D)
- STK16 (serine/threonine kinase 16)
- PCOLCE (procollagen C-endopeptidase enhancer)
- IRF6 (interferon regulatory factor 6)
- TM4SF1 (transmembrane 4 L six family member 1)
- GK (glycerol kinase)
- PDK3 (pyruvate dehydrogenase kinase 3)
- ZMIZ2 (zinc finger MIZ-type containing 2)
- GON4L (gon-4 like)
- RHPN1-AS1 (RHPN1 antisense RNA 1)
- KDM4C (lysine demethylase 4C)
- GNB1L (G protein subunit beta 1 like)
- PTPN21 (protein tyrosine phosphatase non-receptor type 21)
- ARMCX4 (armadillo repeat containing X-linked 4)
- TGFA (transforming growth factor alpha)
- THOC5 (THO complex subunit 5)
- TBXAS1 (thromboxane A synthase 1)

Down-regulated or lower (100):
ABCA5 ANKFY1 ANKZF1 AP3M2 ARHGAP12 ARHGAP5 ASB7 AXIN1 BBS10 CCDC88C CHCHD7 CIRSR CLCF1 CUL9 DDX60 DECR2 DET1 DHRS11 DLEU2 DTWD1 ELAVL2 ERN2 F8 FAIM FBXO46
FRAT1 FXN GPR137B HSD17B2 JUNB KRT6A LMBR1L LOC100288387 LOC150759 LOC171220 LRRC49 MAGEF1 METTL25B MFSD12 MITF MYL5 NBEAL2 NDE1 NTSR1 OTUB2 PALMD PAQR4 PC PCSK7 PDLIM2
PDZD2 PGAP6 PHC1 PHKG2 PIP5K1C POLH PRICKLE3 PTK7 RANBP17 RARS1 RASSF1 RASSF8 RHBDF1 RHOBTB1 RNF25 RNF31 RPL23AP32 RUVBL1 SCAMP4 SGTA SLC12A7 SLC17A5 SLC25A10 SLC25A28 SMA4
SNX10 SOX12 SP140L SPSB1 STEEP1 STX17 TARBP2 TBC1D17 TDRD7 TFB1M TKFC TRAPPC14 TRMU TTI2 TUBA3C TUBB4A USP27X VPS39 WARS2 WDR18 YIPF5 ZNF136 ZNF551 ZNF552 ZNF862

Gene set: atropine methonitrate-7253
